Organism: Mus musculus
Source: Enrichr library SysMyo Muscle Gene Sets
Set type: genes differentially expressed in disease samples or models against controls
Resource: http://sys-myo.rhcloud.com/

Up-regulated or higher (300):
Rnf149, Calb2, Cd24a, Slc15a3, Sorl1, Tsr1, Otoa, Sema6c, Fbxw16, Il1a, Ifrd1, 1700065I16Rik, Cnot3, Nlrp3, Mgmt, Pde4b, Sra1, Bhlhe40, Skil, Pdgfa, SIGLEC5, Med7, Gm4850, Timp1, Pnrc1,
Hspg2, Smox, Samsn1, Ereg, Marcksl1, Lrif1, Vmp1, Emp1, Rab8b, Trem3, Khsrp, Acod1, Mir22hg, Chst11, Hp, Slfn2, Gnl3, Odc1, S100a9, 4930518P08Rik, Rtn4r, N4bp1, Dppa5a, Plek, Fnip2,
Cxcr2, Tcl1b3, Chac1, Oas1e, Fgr, Pik3r5, Slpi, Slc16a11, Cry1, Vasp, Plaur, Saa3, Ccdc88b, Tubb6, E230013L22Rik, Kdm6b, Csf2rb2, Jak2, Pkm, Sqstm1, Il1rn, Rrs1, Zfp263, Gpr84, Ndrg1,
Ifitm1, Resf1, Tnfaip2, Wfdc21, Msrb1, Nfkb2, Clec4d, Sprr2k, Dmkn, Clec4e, Saa1, Noct, 5730522E02Rik, Nmur1, Tasl2, Hdc, Errfi1, Snx10, Itgb2, Cd274, Trem1, Il10, Phgdh, Phldb1, Stk40,
Igsf6, Rab44, Il1r2, Hes7, Slc7a11, F10, Spag9, Tax1bp1, Mxd1, Cd44, Npm3-ps1, Lmnb1, Tcl1b1, Tlr2, Chi3l1, Ggct, G0s2, Neat1, Dhx15, Kbtbd13, Inpp5j, Fth1, Rdh18-ps, Sppl2b, Tnip1,
Map3k6, Tgfbr3l, Hid1, Adam8, Nfkbiz, Il1bos, Fas, Pgf, Cd14, Rhov, Ccdc71l, Ltb, Cd69, Fbp2, Serpinb2, Gm9892, Nxph4, Hnrnph1, Tusc2, Sod2, Thbs1, Mapkapk2, Stfa2l1, Stx11, Nfkbie,
Acp6, Procr, Alas1, Phlda1, Ctla2a, Niban2, Maff, Dmxl2, Erbin, Il1rl1, Csf3r, Bcl2l11, 1700123K08Rik, Cdc42ep4, Dusp16, Psca, Olr1, C9orf72, Mefv, Inhba, Hrc, Zfp948, Tnfrsf12a, Cyp1a1, 4933432I03Rik,
Abtb2, Atp11a, Gar1, Dgat2, Birc3, F7, Slfn4, Mmp3, Vmn2r-ps54, Mcemp1, Serpine1, Tnfaip3, Med18, Tnf, Cxcl5, Adamts1, Socs3, Prg4, Zfand2a, Zbtb35, Ell2, Ikbke, Mt2, Rabgef1, Sik3,
Jmjd1c, Foxn2, Snap23, Coxfa4l3, Lcn2, Hyi, Fam220a, Mapk15, Ncf1, Cxcl13, Des, Defb45, Mdm2, Fus, Vwa3a, Spata13, Tpm4, Hcar2, Nfkb1, Tnfrsf1b, Traf1, Pilra, Mir425, Pim1, Tank,
Cpne6, Slc29a2, Grin2d, Ets2, Gadd45b, Nt5dc3, 3000002C10Rik, Rabggtb, Hif1a, Il1b, Pdpn, Cdc42bpb, Hnrnpa2b1, Id2, Rhbdf2, Lce3b, Ptgs2, Ublcp1, Ctsl, Basp1, Bcl3, Ppbp, Pram1, Fmnl2, Itgax,
Rrp9, Tlr6, Srgn, Ccrl2, Adat3, Ccl3, Ptx3, Il23a, Irak3, Cxcl1, Taf1c, 1700003E16Rik, Tbk1, Ms4a4d, Spp1, Csf2rb, Hmox1, Myoz1, Svep1, Gnai3, Ncln, Slc2a6, Cd300lf, Ranbp2, Serpina3n,
Hilpda, Arg2, Csf1, Fpr1, Cflar, Ptrh1, Mrm3, Sgms2, Has1, Rab20, Ehd1, Nfkbid, Sry, Upp1, Il6, IL1F9, Igfbp2, Cxcl3, Icam1, Fpr2, Cxcl2, Pcsk1n, Dnajb6, Rbbp8, Atp8b4

Gene set: MGS193 Murine prim myoblast Sdc4 deficient muscle injury 12h v uninjured GSE38870
Study: GSE38870
